# GSE138024_2_v_0_rgs4_mouse

Organism: Mus musculus (genes given as human orthologs)
Source: Harmonizome dataset RummaGEO Gene Perturbation Signatures
Set type: gene perturbation
Association: gene-gene perturbation associations by differential expression of genes across RNA-seq samples from NCBI GEO
Measurement: gene expression by RNA-seq

wt brain naive sex female region ventral posterolateral thalamic nuclei vs rgs4ko brain naive rgs4 ko sex female region ventral posterolateral thalamic nuclei (RummaGEO, )

Increased expression (44):
AP5M1 ARL3 BTAF1 C5orf22 CADPS2 CALN1 CCDC88C CCNB1IP1 CD74 CISD2 COQ5 COX7A2L CREG2 CXCL12 DDIT4L DIXDC1 DZANK1 FBLIM1 FGFBP3 FOXN3 FRA10AC1 FRRS1L GCN1 HPS1 IDE
INAFM1 LACTB2 MRPL3 NREP PDZD7 PKD2L1 PNMA8C RABL2B RPL29 RPL3 RPL34 RPS7 SAMM50 SFXN3 TBC1D4 TNFSF13B TTC34 VXN XKR9

Decreased expression (43):
- IDUA (alpha-L-iduronidase)
- PDK4 (pyruvate dehydrogenase kinase 4)
- IGSF23 (immunoglobulin superfamily member 23)
- NTN4 (netrin 4)
- DHX34 (DExH-box helicase 34)
- NAAA (N-acylethanolamine acid amidase)
- HJURP (Holliday junction recognition protein)
- VMA22 (vacuolar ATPase assembly factor VMA22)
- DNAI3 (dynein axonemal intermediate chain 3)
- POLDIP3 (DNA polymerase delta interacting protein 3)
- CARD10 (caspase recruitment domain family member 10)
- LONRF2 (LON peptidase N-terminal domain and ring finger 2)
- BMAL2 (basic helix-loop-helix ARNT like 2)
- ADHFE1 (alcohol dehydrogenase iron containing 1)
- RPLP0 (ribosomal protein lateral stalk subunit P0)
- MXI1 (MAX interactor 1, dimerization protein)
- DSC3 (desmocollin 3)
- APOC1 (apolipoprotein C1)
- APOE (apolipoprotein E)
- BCAM (basal cell adhesion molecule (Lutheran blood group))
- IL20RA (interleukin 20 receptor subunit alpha)
- PCDHB1 (protocadherin beta 1)
- PLA2G4E (phospholipase A2 group IVE)
- MEGF6 (multiple EGF like domains 6)
- IFI44L (interferon induced protein 44 like)
- NEO1 (neogenin 1)
- MCMDC2 (minichromosome maintenance domain containing 2)
- CLTRN (collectrin, amino acid transport regulator)
- TGFBR3 (transforming growth factor beta receptor 3)
- MOK (MOK protein kinase)
- OAZ2 (ornithine decarboxylase antizyme 2)
- SFI1 (SFI1 centrin binding protein)
- SAE1 (SUMO1 activating enzyme subunit 1)
- SLC25A18 (solute carrier family 25 member 18)
- TMEM260 (transmembrane protein 260)
- PYROXD2 (pyridine nucleotide-disulphide oxidoreductase domain 2)
- SCLT1 (sodium channel and clathrin linker 1)
- CRLF2 (cytokine receptor like factor 2)
- KLHL42 (kelch like family member 42)
- STK11IP (serine/threonine kinase 11 interacting protein)
- SGK1 (serum/glucocorticoid regulated kinase 1)
- FAM163B (family with sequence similarity 163 member B)
- GOLGA7B (golgin A7 family member B)

Study: GSE138024
Link: https://rummageo.com/term-search?q=GSE138024
